Set: CPC017 MCF7 24H-ly-165,163-10.0
Species: Homo sapiens
Database: Enrichr library LINCS L1000 Chem Pert
Set type: genes differentially expressed after treatment with a drug or compound
Resource: https://clue.io/

Up-regulated or higher (18):
- ALOX5AP (arachidonate 5-lipoxygenase activating protein)
- DKK3 (dickkopf Wnt signaling pathway inhibitor 3)
- RASGRF1 (Ras protein specific guanine nucleotide releasing factor 1)
- BTG3 (BTG anti-proliferation factor 3)
- L1CAM (L1 cell adhesion molecule)
- RAB11B (RAB11B, member RAS oncogene family)
- NRG1 (neuregulin 1)
- ANKRA2 (ankyrin repeat family A member 2)
- KDELR3 (KDEL endoplasmic reticulum protein retention receptor 3)
- ATP2B1 (ATPase plasma membrane Ca2+ transporting 1)
- EMG1 (EMG1 N1-specific pseudouridine methyltransferase)
- KLK10 (kallikrein related peptidase 10)
- ASPH (aspartate beta-hydroxylase)
- ITSN2 (intersectin 2)
- LPCAT4 (lysophosphatidylcholine acyltransferase 4)
- ADH5 (alcohol dehydrogenase 5 (class III), chi polypeptide)
- DSG2 (desmoglein 2)
- TCF3 (transcription factor 3)

Down-regulated or lower (7):
- ALDH4A1 (aldehyde dehydrogenase 4 family member A1)
- ANPEP (alanyl aminopeptidase, membrane)
- APOOL (apolipoprotein O like)
- HDGFL3 (HDGF like 3)
- ANGPT2 (angiopoietin 2)
- MTCL1 (microtubule crosslinking factor 1)
- ATP5MG (ATP synthase membrane subunit g)
